# Dmrt1 (DataSet_11_032)

Organism: Mus musculus
Source: KnockTF
Method: differential expression after knockdown or knockout of a transcription factor or cofactor; direction is not given

Most changed genes, in the source's order (200):
Otx2, Svs4, L1td1, Svopl, Zic3, Dntt, Cdhr1, Trh, Islr2, Efcab3, Mep1b, Dmrt1, Tdh, Gzma, Dpep3, Adtrp, Ces1c, Prap1, Pcp4, Rrad, Drc1, Lhx1, Pdzk1, Cfap263, Nlrc5,
Rph3a, Gdf3, Eras, Prss45, Asb17, Cripto, Nme8, Slc13a2, Ldhc, Eomes, Nlrp4f, Nanog, Khdc3, Pnma5, Hsd17b2, Pnliprp2, Skor1, Dscaml1, Krt27, Cd2, Col22a1, Ceacam10, Tmem232, Baiap3, Lypd4,
Ap3b2, C3, Sohlh2, Esrrb, Mcf2, Foxa1, Tdrd9, Tekt1, Aass, Ccl6, Pou3f1, Scn11a, Lrrc27, Myl10, Rspo4, Crtam, Nutm1, Foxq1, Sh3gl2, Apba2, Sox2, Crabp2, 4930486L24Rik, Sox3, Pitx2,
Ucma, Prdm14, Usp17la, Cfap144, Mei4, Shox2, Hesx1, Lefty1, Sag, Vwf, Irgm1, Piwil1, Pacrg, Ascl2, Cdh1, Myo5c, Oas3, Cldn23, Krt25, Vrtn, Afp, Clgn, Klrb1a, Slc38a5, Nrip3,
Ooep, A330033J07Rik, Fabp9, Foxd1, Abcd2, Syn2, Tox2, Fshr, Tcl1, Prkcq, Nodal, Akap4, Abca13, Calca, Slc27a2, Fbxo15, Tmc5, Syce1l, Nr5a2, Tor3a, Trpc1, Gjb3, Aurkc, Myl1, Crygs,
Liat1, Gbp3, Rsph9, Brdt, Dmrt3, Cbr3, Adipoq, Scgn, Nlrp10, Col9a1, Wif1, Kndc1, Elovl2, Pabpc1l, Tsx, Cidea, Chrnb4, H2-Aa, Mup3, Gabrr1, L1cam, Hydin, Tmem217, Mybphl, Irf6,
Th, Gzmk, Cln3, Glb1l3, Serpina5, Tmem154, Il1r2, Tox, Prg2, Cldn8, Ca6, Zic5, Foxf1, Krt23, Mocos, Gm11346, Dnajb13, Ptcra, Plcg2, Ddx43, Pla2g4e, Plekhb1, Bcl11a, Rpl3l, Ppp2r2c,
Kdm1b, Cyp2c55, Aspa, Dnmt3b, Ccdc40, Hrh1, Rasgrp1, Cd177, Rnf43, Sh2d5, 6430710C18Rik, Dppa5a, Jakmip2, Nphs1, Slc7a3, Tnnc2, Egr2, Neb, Zic2, Ly75, Popdc3, Prx, Nxf2, Rassf6, Ear1
